CPC013 SKB 24H-BRD-A81530502-10.0
Homo sapiens, Enrichr library LINCS L1000 Chem Pert

Set type: genes differentially expressed after treatment with a drug or compound
Resource: https://clue.io/

Up-regulated or higher (54):
- ACTL7A (actin like 7A)
- ADH5 (alcohol dehydrogenase 5 (class III), chi polypeptide)
- AHNAK (AHNAK nucleoprotein)
- AICDA (activation induced cytidine deaminase)
- AP3D1 (adaptor related protein complex 3 subunit delta 1)
- APC2 (APC regulator of Wnt signaling pathway 2)
- ARHGDIA (Rho GDP dissociation inhibitor alpha)
- ARID5B (AT-rich interaction domain 5B)
- BBLN (bublin coiled coil protein)
- BNC2 (basonuclin zinc finger protein 2)
- C1orf56 (chromosome 1 open reading frame 56)
- C5 (complement C5)
- CA14 (carbonic anhydrase 14)
- CACTIN (cactin, spliceosome C complex subunit)
- CASP6 (caspase 6)
- CCNC (cyclin C)
- CD40 (CD40 molecule)
- CHML (CHM like Rab escort protein)
- CHUK (component of inhibitor of nuclear factor kappa B kinase complex)
- CMAS (cytidine monophosphate N-acetylneuraminic acid synthetase)
- COLGALT2 (collagen beta(1-O)galactosyltransferase 2)
- CORIN (corin, serine peptidase)
- CRTAP (cartilage associated protein)
- CUL9 (cullin 9)
- DSP (desmoplakin)
- ELK4 (ETS transcription factor ELK4)
- EPN2 (epsin 2)
- EPS8L1 (EPS8 signaling adaptor L1)
- FRS3 (fibroblast growth factor receptor substrate 3)
- GHR (growth hormone receptor)
- GLUL (glutamate-ammonia ligase)
- GPATCH1 (G-patch domain containing 1)
- GRN (granulin precursor)
- HCG4B (HLA complex group 4B)
- HEMK1 (HemK methyltransferase 1, mitochondrial release factors N(5)-glutamine)
- HUNK (hormonally up-regulated Neu-associated kinase)
- IL21R (interleukin 21 receptor)
- IQGAP1 (IQ motif containing GTPase activating protein 1)
- ITGB2 (integrin subunit beta 2)
- KCNJ12 (potassium inwardly rectifying channel subfamily J member 12)
- KCNN2 (potassium calcium-activated channel subfamily N member 2)
- KRT8P12 (keratin 8 pseudogene 12)
- LDHC (lactate dehydrogenase C)
- MYO1F (myosin IF)
- NDUFS3 (NADH:ubiquinone oxidoreductase core subunit S3)
- NKAPD1 (NKAP domain containing 1)
- NPRL3 (NPR3 like, GATOR1 complex subunit)
- NUBP2 (NUBP iron-sulfur cluster assembly factor 2, cytosolic)
- PSMB8 (proteasome 20S subunit beta 8)
- SGF29 (SAGA complex associated factor 29)
- STIMATE (STIM activating enhancer)
- TANK (TRAF family member associated NFKB activator)
- THAP11 (THAP domain containing 11)
- TWF2 (twinfilin actin binding protein 2)

Down-regulated or lower (39):
- ATN1 (atrophin 1)
- BCL6 (BCL6 transcription repressor)
- DOCK6 (dedicator of cytokinesis 6)
- ITCH (itchy E3 ubiquitin protein ligase)
- ANK2 (ankyrin 2)
- GABRR2 (gamma-aminobutyric acid type A receptor subunit rho2)
- PGGT1B (protein geranylgeranyltransferase type I subunit beta)
- ABCG1 (ATP binding cassette subfamily G member 1)
- ARHGAP33 (Rho GTPase activating protein 33)
- PPAT (phosphoribosyl pyrophosphate amidotransferase)
- BCLAF1 (BCL2 associated transcription factor 1)
- CCL5 (C-C motif chemokine ligand 5)
- NFIB (nuclear factor I B)
- FTSJ1 (FtsJ RNA 2'-O-methyltransferase 1)
- DPF2 (double PHD fingers 2)
- OPLAH (5-oxoprolinase, ATP-hydrolysing)
- PLXNA1 (plexin A1)
- IMPDH1 (inosine monophosphate dehydrogenase 1)
- ARL6IP1 (ARL6 interacting reticulophagy regulator 1)
- KXD1 (KxDL motif containing 1)
- PODNL1 (podocan like 1)
- CLDN7 (claudin 7)
- AKR1C3 (aldo-keto reductase family 1 member C3)
- LOXL3 (lysyl oxidase like 3)
- FOSL1 (FOS like 1, AP-1 transcription factor subunit)
- DGCR6L (DiGeorge syndrome critical region gene 6 like)
- CD58 (CD58 molecule)
- ACKR4 (atypical chemokine receptor 4)
- DLEC1 (DLEC1 cilia and flagella associated protein)
- INO80B (INO80 complex subunit B)
- CENPQ (centromere protein Q)
- DLGAP1 (DLG associated protein 1)
- ZNF816 (zinc finger protein 816)
- ANXA7 (annexin A7)
- RASA1 (RAS p21 protein activator 1)
- FAM131B (family with sequence similarity 131 member B)
- OR7A5 (olfactory receptor family 7 subfamily A member 5)
- ZNF813 (zinc finger protein 813)
- FAM234B (family with sequence similarity 234 member B)
